Organism: Homo sapiens
Source: Enrichr library LINCS L1000 Chem Pert
Set type: genes differentially expressed after treatment with a drug or compound
Resource: https://clue.io/

Up-regulated or higher (173):
ABI2 ABR ACKR4 ADAMTS7 ADCY1 ADD3 ADGRL4 ADIPOR1 AKAP9 AKR1C2 ALAS1 ANGEL2 ANKRA2 ANXA7 APAF1 APBA1 APOC4 APOE AQP4 ARF3 ARHGAP28 ARIH1 ARPP19 ASS1 ATP6V0A1
ATXN2L AURKB BAX BEST2 BICC1 BIRC2 C11orf71 C1GALT1 C1QA C1QB C9ORF38 C9orf40 CA12 CA14 CA5BP1 CACNA1D CALCRL CALM3 CALU CAMKK2 CAPN6 CAPN9 CCDC144A CCDC59 CCKBR
CCL8 CCNA1 CCNA2 CCND2 CCR1 CD1B CD38 CD8B CDC20 CDKN2A CEP68 CEP72 CHST4 CLCN7 CLU CNNM3 CNOT8 COCH COL18A1 COL6A3 COPZ2 CREG1 CRH CRISP1 CSF2
CST6 CSTA CTBP1 CTBP2 CUL4B CYP2A7 DCLK1 DCTD DDX42 DGCR8 DLEC1 DNAH3 DNASE1L3 DNMT3L DR1 DST DUSP22 EDA EFNB3 EIF2D ELK1 ELP4 EMG1 ENOSF1 ENSA
ETV2 EXOG FAH FAM182B FBXO24 FBXO42 FCGR2C FOSL2 FYN FZD7 GADD45A GHR GNAQ GP6 GRK6 GRM1 GSTM1 GTF2E2 GTF2H3 H2AX H3-3B HBS1L HERC6 HMOX2 HSP90AA1
HTR5A IMP4 ITIH3 KAT2B KCNQ1 KIAA0319L LAMA3 LSM14A MAP3K4 MAP7D1 MAPKBP1 MARS1 MELK MIA2 MICOS10P1 MPC2 MPIG6B NAXD NEU2 NR0B1 NR0B2 NRG1 NSG2 OGFRL1 OLFML2B
PAGR1 PATJ PIK3R3 PKP3 PLPBP PLS1 PLSCR3 PRCP PROS1 RETREG2 SOS2 SRPK3 TAF7L TAF9B TBC1D9B TCF20 TCP11L1 VCAM1 VWA7 ZNF329 ZNF451 ZNF83 ZNF91

Down-regulated or lower (172):
AASDHPPT, ABCC6, ABHD6, ACTN4, ACTR2, ADAMTS8, ADM, AKAP9, AKR1C1, ALX3, ALX4, AMH, ANXA2P3, AP1S2, AQP9, ARAP2, ARF1, ARHGAP19, ARHGAP25, ARHGAP33, ARID5B, ASMT, ASMTL-AS1, ATP4B, ATP5MG,
ATP5PO, ATP6V0E1, ATP6V1E1, ATP9A, ATXN1, AVPI1, B3GALT1, BAHCC1, BBS7, BCR, BFSP1, BIRC3, BMP1, BMP4, BMP5, CACNG2, CASP1, CASP3, CBX3, CCL5, CCNB2, CCNT2, CD6, CDK5RAP3, CDKN1C,
CDV3, CEP57, CHAT, CHD3, CHL1, CISD1, CLASP2, CLDN7, COMMD10, COX7C, CPA2, CRIM1, CROCC, CSPG5, CTNND1, CTRL, CYP2A7P1, CYP3A4, DAXX, DCAF8, DCLK2, DDX3X, DLG3, DMAC2L, DMXL2,
DNAJC4, DNPH1, DOCK6, DPH5, DPY19L2P2, DPYSL4, DSP, EHMT1, EIF1AX, EIF2AK1, ELK4, ERCC5, ERP44, ETF1, EXOSC4, EYA2, FAM149B1, FAM153A, FBN1, FBXL5, FBXO21, FBXO28, FER, FEZ2, FGA,
FGFR2, FHL1, FHL2, FKBP1A, FKBP4, FPGT, GAPDH, GART, GATA3, GBX1, GNAS, GNG11, GOLPH3, GPAA1, GPATCH1, GPR137, GTF2H5, H3C8, HADHA, HAO1, HFE, HLA-DRA, HLF, HNRNPA3P1, HOXB8,
HS3ST3A1, HUS1, IDH2, IHH, IRF5, JMJD6, JPT2, KCNA6, KCND3, KLF3-AS1, KNOP1, LAG3, METRN, METTL4, MPP3, MSH6, MTCL1, NIPSNAP1, NOC2L, NOSIP, NPAS2, NUS1P3, NUSAP1, P3H2, PCM1,
PPP1CA, PRDX6, PRR15L, RB1, RECK, RFX5, RPAP1, RRN3, RUVBL1, SGF29, SH3BP5, SPTAN1, TAF6, TANK, TBC1D9, TMEM258, TRIO, UBE2L6, WDR26, ZNF148, ZNF232, ZNF395

Set: CPC006 SW620 6H-vorinostat-10.0
